# GSE123825 0 V 3 GLUTAMINE MOUSE

Organism: Mus musculus
Source: Enrichr library RummaGEO DrugPerturbations 2025
Set type: genes differentially expressed after treatment with a drug or compound
Resource: https://rummageo.com/

Down-regulated or lower (1350):
2900026A02Rik, Abca2, Abca9, Abcc9, Abcd2, Abhd15, Abhd18, Abhd6, Abi3bp, Ablim3, Acad8, Acap3, Accs, Ace, Ache, Acox3, Acss1, Acvr2b, Adam19, Adam22, Adam33, Adamts10, Adamts1, Adamtsl5, Adarb1,
Adck2, Adcy7, Adcy9, Adgrf5, Adgrg2, Adgrl1, Adh7, Adra1b, Adra2c, Adrb1, Adrb2, Aebp1, Afap1l1, Afdn, Aff3, Afmid, Agmo, Ago4, Agpat3, Aim2, Aipl1, Ajm1, Ajuba, Ak8, Akap5,
Akap8l, Aknad1, Aldh6a1, Alox5, Als2cl, Amer1, Amotl2, Angpt4, Angptl1, Ank2, Ankrd23, Ankrd44, Ap3m2, Ap4m1, Apba1, Apc, Aph1b, Aplnr, Apoa2, Apoe, Apold1, Aqp7, Arap3, Arhgap11a, Arhgap15,
Arhgap19, Arhgap22, Arhgap29, Arhgap39, Arhgap44, Arhgap45, Arhgap5, Arhgef10, Arhgef12, Arhgef15, Arhgef18, Arhgef3, Arhgef4, Arhgef5, Arhgef6, Arid1a, Arid4a, Arid5a, Arl10, Arl4d, Armc9, Arnt2, Arrb1, Arrdc2, Arrdc3,
Arsb, Arsi, Arvcf, Asah2, Asap3, Asb10, Asb13, Asgr2, Aspm, Astn1, Atcay, Atf3, Atg10, Atosa, Atrx, Axl, B4galt3, B4galt4, Bahcc1, Bank1, Batf3, Bbs2, Bbs9, Bbx, Bcam,
Bcas3, Bcl11a, Bcl2, Bcl2l14, Bcl6b, Bcl7a, Bcl9l, Bend6, Bfsp1, Bmal1, Bmf, Bmp1, Bmp2, Brca2, Brsk1, Btbd17, Btbd3, Btbd6, Btg2, C1ql3, C1qtnf1, C2cd5, Ca11, Cabin1, Cacna2d2,
Cadm1, Calcoco1, Calhm2, Camk4, Camkmt, Caprin2, Cpb1, Card10, Cavin1, Cavin2, Cbfa2t3, Cbx4, Cbx5, Cbx6, Cbx7, Cbx8, Ccdc102a, Ccdc112, Ccdc117, Ccdc120, Ccdc122, Ccdc163, Ccdc166, Ccdc171, Ccdc187,
Ccdc191, Ccdc34, Ccdc85a, Ccdc88a, Ccdc88c, Cchcr1, Ccn1, Ccpg1, Ccr6, Ccser1, Cd1d1, Cd2, Cd226, Cd276, Cd2ap, Cd300c, Cd300lg, Cd33, Cd72, Cd74, Cd81, Cd99l2, Cdc23, Cdc42bpa, Cdh15,
Cdh2, Cdhr4, Cdk19, Cdk5rap2, Cdkn1c, Cdr2, Cep112, Cep128, Cep131, Cep192, Cep57l1, Cep68, Cep70, Cep85, Cep89, Cercam, Cers4, Cfap99, Cfh, Cgas, Chd3, Chek2, Chn2, Chodl, Chp2,
Chst7, Chsy1, Chtf18, Cibar1, Ciita, Cilk1, Cimap1b, Cirbp, Cited4, Ciz1, Ckb, Cldn10, Cldn9, Clec14a, Clec4g, Clhc1, Clnk, Cnn3, Cnrip1, Cnst, Cntd1, Cntln, Cobll1, Col13a1, Col24a1,
Col27a1, Col6a1, Colec12, Copz2, Coro2b, Cox6b2, Coxfa4l2, Cp, Cpap, Cpe, Cped1, Cpne8, Cpq, Cpt1c, Cracr2a, Cracr2b, Crebl2, Crocc, Csad, Ctc1, Ctsf, Cul7, Cul9, Cx3cl1, Cx3cr1,
Cxcl12, Cxcr3, Cxxc5, Cyb5d2, Cyp26b1, Cyp27a1, Cyp46a1, Cyria, Cytl1, Dab2ip, Dact1, Dact3, Dcaf6, Dcaf8, Dcakd, Dclk3, Dcn, Dcp1b, Ddb2, DEFB135, Dennd1b, Dennd1c, Dennd2c, Dennd2d, Dennd3,
Dennd5b, Depdc5, Deptor, Dgka, Dipk1a, Disc1, Dlc1, Dlg5, Dlk1, Dmac2, Dnah12, Dnaja1, Dnaja4, Dnajb1, Dnajb14, Dnajc22, Dnm1, Dnmbp, Dntt, Dock8, Dock9, Dop1a, Dpp4, Dpy19l1, Dpyd,
Drp2, Dpysl3, Dpysl4, Dscc1, Dst, Dstyk, Dusp1, Dusp10, Dusp22, Dusp6, Dusp8, Ecrg4, Eef2k, Efcab12, Efcc1, Egflam, Egfr, Egr1, Ehbp1, Ehf, Ehmt1, Ehmt2, Eid2, Elac1, Elavl4,
Elmo2, Eml6, Emp2, Enc1, Eng, Engase, Enpep, Entpd2, Entrep3, Epas1, Nbl1, Epb41l3, Epb41l5, Epcip, Epha10, Epha4, Ephx1, Epn2, Epor, Erbb2, Ercc5, Eri2, Erln, Espl1, Espn,
Esr1, Etv1, Evi5, Exoc6, F2r, F2rl2, Fads1, Fads2, Fam110b, Fam117a, Fam120c, Fam135a, Fam13a, Fam149a, Fam161a, Fam168a, Fam171a1, Fam178b, Fam193b, Fam43a, Fam53b, Fam78a, Fasn, Fbxl12, Fbxl17,
Fbxl20, Fbxo44, Fcgrt, Fcho2, Fchsd2, Fcrl2, Fer, Fermt2, Fgd2, Fgd4, Fgd5, Fgf11, Fgfr1, Fhit, Fhl1, Fhl5, Fkbp14, Fmo1, Fmo5, Fmod, Fnbp1, Fndc10, Fndc4, Folh1, Fos,
Foxc1, Foxg1, Foxk1, Foxn3, Foxred2, Foxs1, Frem1, Frk, Frmd4b, Frmpd1, Frs3, Fstl1, Fuz, Fxyd2, Fzd8, Gab3, Gabbr1, Gabpb2, Gadd45g, Galnt12, Galnt18, Ganc, Garnl3, Gas6, Gata2,
Gbgt1, Rgs16, Gdi1, Gfra2, Ggt5, Ghrl, Git2, Gkap1, Glb1l, Glis2, Gna11, Gnb4, Gne, Gpc4, Gphn, Gpm6a, Gpr137c, Gpr146, Gpr155, Gpr183, Gpr34, Gpr82, Gprasp3, Gprc5c, Gramd1c,
Grin2d, Grk3, Grk6, Grm8, Gsdme, Gtf2i, Gucy1a1, Gypc, Gzma, H2ac25, Haao, Haus4, Haus5, Haus6, Hcn2, Hdac11, Heatr5a, Hecw2, Heg1, Hepacam2, Herc4, Hes1, Heyl, Hfe, Hhex,
Hif3a, Hirip3, Hjurp, HLA-DMA, HLA-DMB, HLA-DOB, HLA-DQA1, Hlcs, Hltf, Hlx, Hmcn2, Hmg20a, Hmgcs2, Hnf4a, Homer2, Hoxb6, Hoxd9, Hpgd, Hpgds, Hps3, Hps5, Hr, Hrh1, Hs6st1, Hsd17b8,
Hspa1a, Hspa8, Hspb1, Hspe1, Hspg2, Hunk, Hycc2, Hykk, Icosl, Id4, Ier2, Iffo1, Ifnb1, Ifng, Ifngr1, Ift122, Ift140, Ift172, Ift38, Ift80, Igf1, Igfbp3, Igfbp4, Igfbp5, Igsf10,
Ikzf1, Ikzf2, Il10ra, Il15, Il16, Il18r1, Il1rl1, Il27ra, Il5ra, Il6ra, Ildr2, Incenp, Inmt, Inpp4a, Inpp4b, Inpp5b, Inpp5e, Inpp5f, Inpp5k, Insc, Rif1, Insr, Insrr, Ints6l, Ip6k3,
Ipcef1, Iqce, Irag2, Irf2, Irf4, Irs1, Irx3, Islr, Isoc1, Itga2, Itga4, Itga9, Itgb4, Itpk1, Itpr2, Itpripl1, Ivd, Ivns1abp, Jade1, Jade2, Jun, Jund, Jup, Kank1, Kank3,
Kazald1, Kazn, Kbtbd11, Kcna2, Kcnab3, Kcnb1, Kcnc2, Kcnd1, Kcne3, Kcnj10, Kcnj5, Kcnk1, Kcnq1, Kcnt2, Kctd16, Kctd19, Kctd2, Kdm2b, Kdm3b, KIAA0586, KIAA1217, Kif21b, Kif23, Kif9, Kifc3,
Kit, Kitl, Kiz, Klf11, Klf15, Klf2, Klhl13, Klhl33, Klhl38, Klhl5, Klrk1, Kmo, Kmt5c, Lag3, Lama5, Lamc1, Lancl1, Large1, Lbx1, Ldb1, Ldlrad1, Ldlrad4, Lifr, Limk1, Limk2,
Lims2, Lix1, Lmbr1, Lpcat1, Lpin1, Lrba, Lrig1, Lrig3, Lrit1, Lrp5, Lrp6, Lrrc55, Lrrc57, Lrrc70, Lrrk1, Lrrn4cl, Lsamp, Ltbp1, Ltbp4, Ly86, Lyl1, Lyrm9, Lyve1, Mab21l3, Macrod1,
Maged1, Magee2, Mamdc2, Maml2, Man2a2, Maoa, Map2, Map2k6, Map3k4, Map4k2, Mapk14, Marchf1, Marveld1, Marveld2, Mast3, Mast4, Maz, Mb21d2, Mbd4, Mccc2, Mctp1, Mctp2, Med12l, Mef2c, Megf6,
Meox2, Mettl21a, Mfap4, Mfge8, Mfng, Mib2, Mical2, Mid2, Mideas, Mink1, Mknk1, Mks1, Mllt10, Mme, Mmp2, Mmrn1, Mmrn2, Mob3b, Mog, Mppe1, Mprip, Mpzl1, Mpzl3, Mras, Mrnip,
Mrtfa, Msc, Msh2, Msrb2, Msrb3, Mag, Mtcl2, Mtmr11, Mtmr4, Mxra7, Mxra8, Mybphl, Mycbp2, Myh10, Myh11, Myh15, Myl9, Mylk, Myo18a, Myo1g, Myo9a, Myorg, Myzap, Naaa, Nacc2,
Naif1, Nalf2, Nav1, Ncapd3, Nccrp1, Nckap5l, Nckipsd, Ncoa4, Ncoa7, Ndnf, Necab3, Nedd4, Negr1, Nek8, Nek9, Nemp2, Neurl1a, Nfatc2, Nfia, Nfil3, Nfix, Nhs, Nhsl2, Niban1, Nid1,
Nid2, Nipa1, Nkd1, Nlrp10, Nlrp1a, Myc, Arc, Nol6, Notch3, Noxo1, Npas2, Npepl1, Nphp3, Npr1, Nptx2, Nptxr, Nr3c2, Nr4a1, Nrarp, Nrep, Nrros, Nsl1, Nsmaf, Nsmf, Ntng1, Nuak1,
Nuak2, Nudt13, Nudt16, Numa1, Nup210, Nxnl2, Nxpe4, Nynrin, Ogn, Olfml1, Or13d1, Or6k2, Osbpl5, Osgepl1, P2rx6, P2ry12, P2ry13, P3h2, P4ha3, Pakap, Palld, Pals2, Pank1, Paqr4, Parn,
Parp6, Parp8, Patj, Patz1, Pbx3, Pcdh12, Pcdha6, Pcdhgb1, Pcgf6, Pcmtd1, Pcmtd2, Pcnx2, Pcolce, Pcsk1, Pcyox1, Pdcd4, Pde10a, Pde1c, Pde3a, Pde4a, Pde7a, Pde8b, Pdgfb, Pdk2, Pdlim1,
Peli3, Per1, Per3, Pex11g, Pglyrp2, Phactr1, Phactr2, Phc3, Phf21a, Phf24, Phka1, Phka2, Phyhd1, Pias3, Pick1, Pierce1, Pigh, Pigo, Pigz, Pik3cd, Pik3ip1, Pik3r6, Pip4k2a, Pkmyt1, Pkp4,
Plaat3, Plcb3, Plcd1, Plce1, Plcg1, Plch2, Pld2, Pld4, Plekha7, Plekhg5, Plpp1, Plppr4, Pltp, Plvap, Plxna2, Plxna4, Plxnc1, Pnma8b, Pnpla3, Pnpla7, Poglut3, Pogz, Pola1, Pole, Poli,
Porcn, Pou6f1, Ppargc1b, Ppfia4, Ppip5k1, Ppm1e, Ppm1k, Ppp1r26, Ppp1r3a, Ppp1r9a, Ppp1r9b, Prcp, Prelp, Mbp, Prickle1, Primpol, Prkca, Prkce, Prkcq, Pkd1, Prkg1, Prkn, Prom2, Pros1, Proser3,
Prox1, Prr12, Prr16, Prr5l, Prrc2b, Prrg1, Prss12, Prss23, Prss8, Psd2, Psd3, Psma1, Ptchd1, Tep1, Ptger4, Ptgs1, Ptk2, Ptpn14, Ptpn21, Ptpn4, Ptprb, Ptprh, Ptprm, Ptpro, Pura,
Pwwp3a, Pxdc1, Pxdn, Pxmp4, Tns1, Pyroxd2, Rab11fip3, Rab2b, Rab34, Rab3a, Rab43, Rabgap1l, Rad50, Rad51b, Ralgps2, Ramp1, Ranbp6, Rap1gap2, Rapgef5, Rasal2, Rasd1, Rasgrf2, Rasgrp1, Rasgrp2, Rasgrp3,
Rassf10, Rassf5, Rbl2, Rbm24, Rcsd1, Rem1, Reps2, Rere, Rerg, Rexo5, Rgl2, Rgl3, Rgs12, Rgs2, Rgs5, Rhbdf1, Rhob, Rhobtb1, Rhobtb2, Rhoj, Ric3, Ric8b, Rassf4, Ripor2, Ripply3,
Rmnd5b, Rnase6, Rnd3, Rnf122, Zfp36, Rnf145, Rnf150, Rnf166, Rnf167, Rnf168, Rogdi, Rorc, Rps6ka5, Rps6kc1, Rras2, Rtl5, Rtn1, Rtn4rl1, Rttn, Rubcn, Rubcnl, Ryk, S1pr5, Sack1a, Samd4,
Sardh, Sarm1, Sass6, Scaper, Scmh1, Scn3b, Scrn3, Sdccag8, Sdk1, Selenop, Sema4a, Sema4c, Sema5a, Sema6a, Sema6d, Septin4, Serinc3, Serinc5, Serpinf1, Serping1, Sesn1, Sesn3, Setd7, Sfrp1, Sft2d2,
Sgce, Sgpp1, Sgsh, Sh2b3, Sh3gl3, Sh3pxd2a, Shfl, Shisa9, Shld2, Shpk, Shprh, Shroom2, Shtn1, Siae, Sigirr, Sik1, Sim2, Slamf1, Slamf9, Slc10a6, Slc12a2, Slc12a9, Slc14a1, Slc16a12, Slc18b1,
Rfc1, Slc22a17, Slc22a5, Slc25a25, Slc25a27, Slc27a3, Slc27a6, Slc29a1, Slc2a13, Slc30a2, Slc30a4, Slc35d3, Slc37a1, Sat2, Slc40a1, Slc44a4, Slc45a3, Slc46a3, Slc67a1, Slc7a4, Slco2a1, Slco2b1, Slit3, Smagp, Smap2,
Smarca2, Smim10l1, Smim10l2a, Smim5, Smoc2, Smpdl3b, Sncg, Snx32, Socs2, Sorbs3, Sorcs1, Sox12, Sparcl1, Spats2, Spats2l, Speg, Spice1, Spock3, Spry1, Sptbn1, Srbd1, Srgap3, Ssbp2, Ssh2, Sspn,
St3gal3, St3gal6, St8sia6, Stac2, Stard8, Stard9, Stk17b, Rp2, Stk38, Stk38l, Stoml1, Stox1, Stox2, Strip2, Stx16, Stx17, Stxbp1, Sulf1, Sult1a1, Suox, Supt20, Supt3, Susd5, Sv2b, Svep1,
Sybu, Syde1, Syne1, Syne2, Synpo, Syt11, Syt17, Syt3, Tacc1, Tacc2, Tagap, Tagln, Tanc1, Tanc2, Taok3, Tatdn3, Tbc1d16, Tbc1d30, Tbc1d4, Tbc1d5, Tbc1d8, Tbc1d9b, Tcea3, Tcim, Tdrd3,
Tek, Tent5a, Tfcp2, Tfdp2, Tgfbr2, Tgfbr3, Tgm1, Thap3, Thbs3, Themis2, Thnsl2, Tiam2, Tie1, Tifab, Timeless, Timp2, Timp3, Tjp1, Tk1, Tk2, Tle2, Tle6, Tln2, Tlr3, Tmcc1,
Tmcc3, Tmem143, Tmem150b, Tmem156, Tmem170b, Tmem176a, Tmem176b, Tmem178b, Tmem229b, Tmem231, Tmem253, Tmem260, Tmem268, Tmem53, Tmem64, Tmem71, Tmem8b, Tmod1, Tmtc1, Tnc, Tnfrsf17, Tnfsf11, Tnfsf13b, Tnfsf18, Tnrc18,
Tnrc6b, Tns2, Tns4, Tnxb, Topbp1, Tox2, Tpcn1, Tpk1, Tppp, Traf5, Trerf1, Trh, Trhde, Trib2, Trim2, Trim24, Trim38, Trim65, Trim68, Trip6, Trp53i11, Trpc6, Trpm1, Trpm5, Trpv1,
Trpv4, Tshz2, Tshz3, Tslp, Tspan10, Tspan13, Tspan32, Tspan33, Tspan7, Tspyl4, Tstd1, Ttbk2, Ttc12, Ttc21b, Ttc28, Ttc3, Ttc38, Ttf2, Tut7, Txndc16, Txnip, Tyk2, Uaca, Ube2ql1, Ulk2,
Unc13b, Unc5a, Unk, Upb1, Usp11, Usp20, Ust, Utrn, Uvssa, Vangl1, Vav2, Vcam1, Vegfb, Vmac, Vps13a, Vps39, Vrk2, Vsig10, Vwc2, Vwf, Vxn, Wasf3, Wdpcp, Wdr35, Wdr44,
Wipf1, Wrn, Wtip, Xkrx, XNDC1N, Xrcc3, Ylpm1, Ypel3, Zbtb16, Zbtb38, Zbtb4, Zbtb46, Zbtb7c, Zbtb8a, Zc3h6, Zcchc14, Zcchc24, Zdhhc1, Zdhhc23, Zeb1, Zer1, Zfhx2, Zfhx3, Zfhx4, Zfp182,
Zfp202, Zfp219, Zfp318, Zfp365, Zfp36l2, Zfp385a, Zfp41, Zfp467, Zfp512, Zfp512b, Zfp57, Zfp579, Zfp641, Zfp704, Zfp710, Zfta, Zfyve28, Zmym3, Zmynd8, ZNF395, ZNF449, ZNF782, ZNF839, Zscan26

Study: GSE123825
